BRD-K45683404
Homo sapiens, Harmonizome dataset LINCS L1000 CMAP Chemical Perturbation Consensus Signatures

Set type: small molecule perturbation
Association: gene-small molecule associations by differential expression of gene following small molecule perturbation
Measurement: gene expression by L1000 assay

Increased expression (227):
CFL1 ENOSF1 EIPR1 RALB MSRA IFNA4 GFRA4 KRT10 PTPN12 ANAPC13 MCFD2 ASPH PSMA7 TRMT13 FCAR CPN1 CA14 SCFD1 PRPF38B TOP2A MNDA DYNC1I2 ZNF507 DCK SH3GL2
UBE2V2 TCERG1 EIF3M SLC25A24 ZNF835 LRRC8D FPR2 SLC8A2 ADGRA3 GNAI3 IFNA7 NDUFS4 TMEM248 C3AR1 CDKN1B MSL1 MEFV SELENOF KCTD20 CLEC4E NETO2 SMCHD1 TPM1 SDHD TDP2
PIK3CG EIF3J DPAGT1 KRTAP5-8 SYPL1 MAGEH1 CD33 FXYD6 IFNA10 TASOR2 LRRN2 RSL1D1 OR7A5 DENND2D GNG5 ZNF280A PLSCR4 INPP1 DPY19L2P2 CAPZA2 TAS2R14 GBE1 DHDDS SIRAL2 YES1
IDO1 MELK INA FADD CCND1 DRD5 MPHOSPH6 NEU3 MCM4 TTC22 LUZP2 P2RY13 SELL SERPINB10 GLIPR1 CLCA4 RRH SCD5 NDN TYMS COPS6 HTN1 PLPBP PCDH17 SLC17A6
IRAK3 UBE2E3 ATG10 IFNB1 ATP5MG RNF138 DHFR WASHC5 UBE2I BET1 SLC20A2 RMI1 PPA2 VDAC1 HTN3 EYA3 CSTF3 KLF2 CCDC177 MOCS2 PHKB RFPL3 SH3GLB1 CTSG GGH
SLCO2B1 NR0B1 SERPINB2 MFSD1 MCM2 OR52A1 CPEB1 SLC12A3 ARPC1A TPRKB RPRD1A TMEM11 NME8 GABRA1 NELFCD TCEAL2 PFKFB2 ANP32A RPE OSBPL11 ATP2C1 ACVR2B-AS1 ERO1A ADSS2 ZER1
FAIM ITGAX KCNJ2 WDR45B MACROH2A1 PID1 PTPRO TRIT1 EIF3I DMXL2 AAMP TTC1 AK5 WHR1 KHDRBS2 QDPR ADCYAP1 ZZZ3 CDC5L HEATR3 SNRPD1 ABCE1 TLR8 KCNN2 CFAP74
CDK4 SMC4 KYAT3 VENTX DUSP1 ST3GAL6 CEBPD BEX1 SPATS2L NOTCH4 ELAVL2 CACNB2 PRR16 SLC5A7 TBCB SNU13 ELOB MPO PLAGL1 CALCB ATF1 MAGEF1 GLS2 NKX2-2 ARL2BP
CTBS ITGB3BP BEND5 RFC4 ANXA1 ANKS1B YWHAH TADA2A SPG21 ZNF804A KRIT1 CCNC TRMT5 CRISP3 ANO1 DGCR11 OR5I1 AQP2 GTF2A2 PIK3C2G EVI2A SPRR1B HNF4A PGGT1B SEPTIN9
TMED7 APOL1

Decreased expression (227):
FYCO1, ASXL1, RPIA, MAST4, GID4, ANO10, MARCHF6, PSME4, CCNJ, IZUMO4, GPRC5C, POU3F1, XPO4, MN1, CCNT1, TFPT, EPB42, BCL2L1, MAP3K3, TM7SF2, DAG1, USP19, TPSD1, NKX3-1, ASCC2,
NEDD9, SLC68A1, PEX5, DHRS3, POLG2, ANKRD40, CEP85, PIGT, CHD1, WIF1, LGALS3, IQSEC1, MAP4K2, PIN1P1, EEF1A2, GUCY1B2, BCAP31, ZNF79, CCDC57, ST6GALNAC4, EIF5B, CTPS2, ERCC2, PPP6C, BRINP3,
IFI35, SYTL2, TBC1D17, ATP6V0A4, MKRN1, DSE, USP9X, CDK5RAP1, TBC1D8, PDZD7, REX1BD, GPR137B, BRDT, FLAD1, ENDOG, ATF7IP2, HBQ1, SH2B2, PARD6B, LFNG, RBM38, PSPC1, SCN1B, EBI3, LIM2,
GNRH1, CEP112, NUCB1, CADM4, BBLN, IL21R, IRGQ, VCX2, IP6K2, REPS2, H2AJ, SLC25A31, OSR2, ICAM5, SLC38A12, IDH3G, TMEM187, ABHD2, CLPB, TMPRSS2, MTOR, CD9, MX1, FZR1, MIPEP,
GFOD1, DNASE1, KDM4D, SSTR5, ELAC2, PCDHA10, ZNF304, PDGFA, IRF3, TMEM8B, BRAP, ABCD1, PDK3, ZNF211, MINDY2, UROS, LCN1, TEX14, NAA10, CD3G, ZRSR2, DVL3, LAMB2, CTNS, ECH1,
TLE3, ATXN2L, AKAP13, CCDC106, IFI44, IL9, ARHGAP4, ATP2C2, FOXN3, CYTH2, NFKB2, BMP6, HDHD3, MARCHF2, SLC38A7, SOCS7, SERTAD3, TNFRSF9, FOXJ3, FGF18, DBNDD1, SEPHS2, SNX11, CDR1, HABP4,
IL3, DHTKD1, NFKBIA, ANKEF1, SEMA3F, ICAM4, SYT1, SEC14L4, TRIM62, VAMP5, C2CD2, HIF1AN, GSDMD, FBXO22, AHSP, ETV2, AOPEP, TMEM160, OTUD7B, GRN, HMBOX1, SLC67A2, ATG9A, TNP1, HLA-F,
KLHL24, TRIM28, RABEP2, IFI27, MBD1, TMCC1, EPHA7, SPATA20, PCYT1A, RUFY2, SACS, NT5M, SLC38A1, LZTS1, POU2F1, PGK2, KANK3, RLN1, AGMAT, TCF15, PRMT7, SULT1C2, DRD2, AKAP8L, MYCT1,
ARHGAP28, IL2, ADIPOR1, DDN, EPAS1, EPB41L4A, LRRFIP2, PAPSS2, IL10, FKBP1B, CBR3, RNF2, HNRNPUL2, REL, USP4, ZNF587, CCDC70, MICALL2, DVL2, EFEMP1, NOC4L, GAPVD1, IL33R, DHX8, SLC4A3,
POM121, ABCB9
